Organism: Homo sapiens
Source: Harmonizome dataset LINCS L1000 CMAP CRISPR Knockout Consensus Signatures
Set type: gene perturbation
Association: gene-gene associations by differential expression of gene A following perturbation of gene B
Measurement: gene expression by L1000 assay

Increased expression (250):
DLK1 HSPB1 RTN2 TNFSF10 DNAJA3 PLIN2 LEF1 XIC LTF ACTN1 UCP2 MEIS2 NXN TLK2 GNAS ARID4A WDR7 TUBB2A FBP1 PEG3 TGM2 HS2ST1 GOLM1 BST2 NIBAN1
MLPH GNA11 CHKB AQP3 FLNA GCH1 IL32 IRS2 SOAT1 COCH SVIL ECHDC2 PLSCR3 PRSS21 MPPED2 FGG NAV2 CCL5 DENND2B RHOB PMEL ACP2 ATP6V1D ZFP36L1 LGALS3BP
PLOD1 SOCS1 AMPD3 FCN1 GTF2IRD1 CAMKK2 C5AR1 RRAGA RERE WASHC4 HSPG2 ABAT GARS1 PDE4A STXBP2 CDC42BPB ARFGAP3 BCAT1 ZNF91 JUNB SMC1A SAMSN1 DMXL2 RTL8C OS9
ALOX5AP ERP29 ANXA3 INHBB ANXA6 CHST2 QPRT CS MEX3D NEFH CDKN1C BASP1 CALML5 SIX2 MACF1 BCL11B TENM3 IER2 BCAS3 DENND5A TGFB1 ITK SOD2 MMP14 TMEM158
HCP5 PRAME CD74 TBC1D4 CD40 CCT5 GALC UBR4 IFI44 CDA SIDT2 TRIB2 COL9A2 SEMA4C IL10RA INPPL1 NFIC CTSH COL4A5 SNX10 PACSIN2 TBL1X SMCO4 SPEN SOX9
BNIP3 RFC2 GYS1 PDE8B PEG10 ARMCX2 TREM1 MAGED1 KCNK3 SELENOP SMARCA1 NDRG3 ACSL1 SRC PDLIM4 DMD APOBEC3B NUSAP1 CCR7 PLBD1 PER3 IGFBP1 NUCB1 LCP1 DCHS1
TMEM45A PDZK1IP1 POLR1D PPT1 COLEC12 BIRC3 TUBA4A GFOD3P ENO2 TPP1 TNFAIP3 PRUNE2 DES LRIG1 GBP1 OSBPL10 HLA-F CLTC PRMT1 SLN KCTD14 ESYT1 ABCC4 DLX2 CXCL10
MGRN1 NSG1 ITGB2 CLEC16A CA11 KDM3A DLST ATXN1 DNAJB6 CITED2 PDLIM3 RPS6KB1 SEC24A TTC3 WSB1 PRDX2 CLGN KLK11 CDC42EP4 CAPZB PPM1H ZNF140 TRAF1 LGALS8 PDGFC
AP3D1 NCAM1 NRCAM SEPTIN9 TMED9 GLS OSMR AP1S2 NSMF CLDN4 RNF167 SCG5 SOBP TARBP1 FKBP10 TNNT1 VPS37C TYMP NUMA1 TRAPPC3 FUS PDLIM1 PRPF19 TRIB3 TYR
PHF11 CD53 PIK3CB JUND ADCY2 LAPTM4B PRKCA CMTR1 ITGA3 SLC12A8 CNN3 PBX1 SNCA LRP4 TEAD4 ABCC3 MINK1 NQO2 PNMA2 TNFAIP2 SEZ6L2 IPCEF1 TXNIP MFAP2 MRTFB

Decreased expression (250):
ADIRF, NTRK2, IGFBP6, EIF1AY, MAP7, ANXA1, AREG, CSTA, ADO, DKK1, KRT19, ADH1B, CLEC3B, GPX2, BMP4, FABP5, KDM5D, CFH, CLU, GLUL, THBS2, MNAT1, CXCL12, SPRR3, TEX10,
CLIC5, ITM2C, XPO7, DDX3Y, LPAR1, CEACAM7, GREM1, PCOLCE2, UCHL1, CXCL14, COMP, MFAP5, COL14A1, FERMT1, AQP1, TPM2, ECM2, KRT5, CDH1, NPY1R, ALDH3A1, CASP2, GNAI1, GPNMB, RPS4Y1,
LEFTY1, SEMA5A, CYB5R2, CCN2, SSPN, FIS1, SCRG1, CLCA4, SGK1, SPINK1, KRT13, PPP1R3C, S100A10, PTN, SFRP4, PTHLH, S100A8, ECM1, MUC2, PROM1, RNASE1, KRT20, RAB11A, CYP26B1, PRELP,
ABCA8, GALNT3, ITGBL1, PTGS2, NT5E, FRZB, F2RL1, MFAP3L, FBLN5, LGALS4, AKR1C3, FHL1, PRNP, SERPINA5, RARRES1, FABP4, HSD17B2, NPRL2, DDX21, PLS3, HSPA2, TSPAN7, BTF3P11, EHD3, SULF1,
ESRP1, NOTCH1, CYP4B1, UST, EIF5A, SLC38A1, ARHGAP29, ID1, ALDH5A1, SLC1A1, ST3GAL5, TNFAIP6, IFI27, VAV3, TXN, FAM107A, PDGFRL, SERINC5, AK1, VSNL1, KRT18, POLR2D, MYH11, TMEM100, CEMIP,
CHRDL1, PDGFRA, KLF5, SYT1, INHBA, ADH1C, KRT81, HSBP1, FA2H, SLC30A1, PID1, TMEM50B, RGS5, EPS8, BLNK, RRS1, PHLDA1, RAPGEF5, AMIGO2, BMP2, XYLT1, TSPAN13, KRT6B, JAG1, SLC26A2,
ABCG2, AKR1C1, GPRC5A, SPINK2, TBL1XR1, TSPAN3, USP9Y, NPEPL1, AOC1, GAS6, ALDH1A1, ACKR1, BEX1, CMAS, FLT3, AP3S1, DPYSL2, KRT14, C11orf71, EHHADH, HOXC6, EMP2, PLN, PERP, MEF2C,
PCDH9, LDHB, HAPLN1, SCGB2A1, MYBL1, SMAGP, APOLD1, MGP, TIMP3, PCSK5, PALLD, ASPH, MMP3, ANXA2P2, EMP1, CFAP20, FYN, MB, SPARCL1, PPIB, PTGIS, CALML3, HNRNPAB, STT3A, GNG11,
KCNJ16, NUTF2, ADGRG2, SCAND1, MTM1, DDIT4, SLCO3A1, PRR5L, ACTA2, TDRD12, SYBU, CFD, PDGFD, DCN, AGTR1, ANXA2, RECK, WDR43, ISYNA1, E2F2, DSG3, ACOT7, CA4, NXT2, CYB5A,
FGFR3, TP63, FEZ1, PSMF1, PCCA, ASPA, G0S2, SPARC, HTRA1, ABCB1, PLPPR1, TSPAN1, CLCA1, CD99, STEAP1, FCRL2, ZG16, HPRT1, TRIM29, ANGPT1, S100A14, RAB40B, TMT1A, FAR2, DNAJB4

Gene set: HINT3
histidine triad nucleotide binding protein 3. Histidine triad proteins, such as HINT3, are nucleotide hydrolases and transferases that act on the alpha-phosphate of ribonucleotides (Brenner, 2002 [PubMed 12119013]).[supplied by OMIM, Mar 2008] (NCBI Entrez Gene Database, 135114)
Link: https://ncbi.nlm.nih.gov/gene/135114
